Staphylococcus aureus_mouse_lung_GDS4582_microbe:115
Mus musculus, Enrichr library Microbe Perturbations from GEO

Study: GDS4582
Set type: genes differentially expressed after infection
Resource: http://www.ncbi.nlm.nih.gov/geo/

Up-regulated or higher (370):
Mctp2, Il1b, Stat2, Snx10, Casp4, Mefv, Adamts4, Milr1, Rgs16, Snord89, Marcksl1, Klra2, Gvin1, A630081D01Rik, Slc26a4, Herc6, Irgm1, Pik3r5, Ifna9, Il1rn, Cd300lf, Pfkfb3, Rnd1, Fyb1, Vav1,
Ch25h, Rasd1, Fap, Lilrb4a, Lacc1, Uba7, Sema7a, Pim1, Slfn2, Relb, Zmynd15, Ccl7, D17H6S56E-5, Tnip1, Plk3, Ube2l6, Rnf19b, Tnfrsf9, Bcl3, Serpina3g, Saa3, Sbno2, Pappa, C5ar1, Tnf,
Slc5a1, Il1r2, D730005E14Rik, Ncf1, Oasl1, Orm3, Usp18, Mlkl, Osm, Cd14, 9130221J17Rik, Clec4e, Trem1, Nfil3, Hcls1, Il15ra, Wfdc21, Ms4a6d, Alpl, Tnc, Orm1, Clec5a, Arg1, Adm, C78513,
Slfn3, 2010109K09Rik, Pglyrp1, Irf1, Cd177, Fst, Fcgr4, Sectm1b, Ifi44, Stfa2l1, Smoc2, Upp1, Cxcl13, Serpina3n, 5230400M03Rik, Ifit3, Ido1, Fndc4, Pigr, Csf3, Oas3, Ncf4, Pla1a, Ccl19, P2ry13,
Gadd45g, Nlrp3, 2010003K10Rik, Nampt, Ankrd1, Mxd1, Sh3bp2, Gatm, Socs1, 9530053H05Rik, Ccr1, Ccr5, Slc7a11, Sting1, Emilin2, S100a8, Hk3, Csrnp1, Pilra, Ccl12, Myc, Cxcl3, Csf2, Mmp8, Ackr1,
Mreg, Fgr, Coxfa4l3, AI607873, Wars1, Slfn8, Ebi3, Isg15, Selp, F10, Asb4, Akr1c14, Pirb, H2-Q10, Gbp8, Apol6, E130107B13Rik, Dnm3os, 6030422H21Rik, Cyp7b1, Ptges, Clec4n, BC023105, Orm2, Plcxd2,
Tasl2, C2, Fcgr1, Mt2, Saa2, Map3k8, Il18rap, Plek, Gas2l3, Snord47, Apod, Rtn4rl2, Fpr1, Cxcl1, Igtp, Cmpk2, Pira1, Tnfaip2, Slc39a8, Apoc2, BC100530, Ikbke, Slc7a5, Tnfrsf1b, Rab32,
Zc3h12a, Gda, Pilrb1, Nfkbiz, Gbp2, Bst1, Ccl3, Tgtp1, Mcoln2, LOC73899, Cdkn1a, Fkbp5, 2900002J02Rik, Hmox1, Clip4, Rgs1, Nlrc5, Zbp1, Serpina3m, Tifa, LOC432459, Nnat, Batf2, Ccl20, Rtp4,
Ccl4, Smpdl3b, Tlr2, Gm3579, Cxcl5, Csf1, Gbp7, Gm13889, Steap4, Lcn2, Calhm6, Trim30a, Gdf15, Ifng, Ccl2, S100a9, Il18bp, Dtx3l, Mab21l3, Ca13, Csf2rb2, Itgam, C3ar1, Ltb4r1, Msr1,
Ddx60, LOC100504898, Tgm1, Neurl3, Gpr84, Mmp9, Ms4a6c, Slc11a1, Irgm2, Slfn4, Rab20, Socs3, Fpr2, Trem3, Nfkbie, Ifi47, Trim30d, Ifi211, Csf3r, Cxcl10, Ms4a4c, Tifab, Ccl9, Rasl10b, IL1F9,
Tnfaip3, Fgg, Saa1, Ccl22, Ccdc88b, Ngp, Oas1a, GM20265, Parp14, Slc7a8, Plac8, Igsf6, Fga, LOC102634034, Acod1, Mt1, Pla2g7, Slfn1, Aif1, Tap2, Arid5a, H2-Q8, Ubd, Atf3, Wfdc17,
Stat1, Ifi205, Olfm4, Gpr176, Gbp3, 5830400J07Rik, Ifi204, Tgfbi, Prg4, Oasl2, Slc15a3, Csf2rb, Psmb8, Iigp1, Angptl4, Mthfd2, Serpine1, Arg2, Malt1, Oas2, Cxcl9, Ptx3, Irf7, Clec4d, Hcar2,
Treml4, Tlr1, Gbp10, Cd274, Vnn3, Mirt1, Parp10, Mx1, Asprv1, Ifit1, Tubb3, Il1a, Irak3, Lair1, Slc6a20a, Slc39a14, Batf, Clca1, Ly6i, Ctps1, Rhov, Nfkbid, Pram1, Parp9, Nfe2,
Tlr13, Cxcr2, Nuak2, Pgf, Plekho2, AW112010, Adamts15, Mrgpra2a, Slc2a6, Mafb, Sectm1a, Litaf, Gpr35, Ereg, Pdk4, Slc16a6, Gbp6, Hpx, Cxcl11, Samsn1, Sele, Junb, Maff, Ifit2, Pstpip1,
Pira2, Gm5879, Treml6, Noxo1, Spi1, Cxcl2, 2210019G11Rik, Ifitm6, Il6, Rsad2, Il4i1b, Slpi, Skil, Fcer1g, Sod2, Timp1, Slamf8, Apol9b, Birc3, Hsd11b2

Down-regulated or lower (230):
Col14a1, Cldn8, Rtn2, H2ac23, Cnn1, Itgbl1, Adh1, Gria1, Cox6b2, Wfdc1, Cd79a, Lama2, Smpx, Tex15, Tppp, Ptgfr, Lgi3, Wif1, Plxdc2, Cyp2e1, Fxyd6, Tmem14a, Fcrl2, S100g, Dnah7b,
Angptl2, Pamr1, Cpm, Acaa1b, Kazald1, Bnipl, Ppbp, A330076H08Rik, Itih2, Colgalt2, Cfd, Areg, Tril, Olfml1, Tubb4a, Pou2af1, Trim63, Myl1, Pgam2, Nr1d1, Ear1, H2-Ob, Tinag, Plekhd1, Abi3bp, Mdh1b,
Krt23, Pycr1, Scara3, Dpp4, Ckmt2, Hhip, Olfml2a, Fabp1, Iglc3, Cd19, Samd12, AI956758, Calml4, Rbp4, Srl, Clec11a, Adh7, Misp3, Igkv8-30, Pgm5, Gap43, Cthrc1, Ankrd63, Kif26b, Actg2,
LOC433053, Dbp, Slc38a5, Cox8b, Scube2, Klk8, Cox6a2, Aass, Clec3b, Sbspon, Igh-VJ558, Mfap5, Mamdc2, C6, Calml3, Retn, Tmt1a3, Snai2, Mybphl, Mettl24, Cidec, Lrrc74b, Art4, H4c3, Hepacam2,
Gm32819, Pygm, Cd209a, Ms4a1, Mylk3, Bach2, Htra4, Vtn, Sec16b, Slc5a12, St8sia2, Gdf10, Coxfa4l2, Thbs3, Amph, SIGLEC5, Ly6d, Morn3, Myl9, Cst8, Synm, Acsm1, Npr3, Bex2, Lrrn3,
Cyp2a5, Bank1, Slc6a15, Akap14, Islr, Lrat, Higd1b, Upk3b, Sprr1a, Csrp3, Ccl21a, Morn5, Iglc2, Amz1, Cmya5, Slc7a10, Itga8, Igkv6-23, Rptoros, BB144871, Cyp1a1, Rgs11, Adipoq, Naalad2, Nrn1,
Ak8, Pcolce2, Wnt2, Ltc4s, Pdgfrl, Acoxl, Spaca9, Ccdc146, Casq2, Thrsp, Aoc3, Ca3, Gp2, Rbp1, Ces1g, Aard, Abca8a, Ephx2, Robo2, Cd79b, Cytl1, Atp2a3, Tmem35a, Fcmr, Negr1,
9530036O11Rik, H3c15, Abcc9, Wnt4, Pde5a, Igkv15-103, Hpcal4, Hc, Fat3, Myh7, C1qtnf7, Plekha6, LOC100503611, Plcxd3, Ephx1, Tekt2, Rac3, Irs1, Actc1, Usp11, Shisa2, Serpinf1, Ogn, Kcne2, Cbr3,
Sertad4, Fxyd1, Tex11, Rec8, Pbk, Adcy8, Vsnl1, Chad, Aplnr, Sfrp2, Jchain, Sned1, Pln, Cd2, Pcp4l1, Mgl2, Aspa, Grp, Qpct, Msrb2, Krtap17-1, Tcap, Tmem132c, Kcnk2, Stmn2,
Ces1e, Nap1l3, Cox7a1, Tnxb
